Organism: Homo sapiens
Source: Enrichr library LINCS L1000 Chem Pert
Set type: genes differentially expressed after treatment with a drug or compound
Resource: https://clue.io/

Up-regulated or higher (28):
- HRH1 (histamine receptor H1)
- IL16 (interleukin 16)
- JPT2 (Jupiter microtubule associated homolog 2)
- DECR2 (2,4-dienoyl-CoA reductase 2)
- COL11A1 (collagen type XI alpha 1 chain)
- HUS1 (HUS1 checkpoint clamp component)
- CENPN (centromere protein N)
- IDUA (alpha-L-iduronidase)
- CDC14A (cell division cycle 14A)
- SNHG20 (small nucleolar RNA host gene 20)
- CASP6 (caspase 6)
- CTRL (chymotrypsin like)
- INF2 (inverted formin 2)
- MLEC (malectin)
- IGKC (immunoglobulin kappa constant)
- PDLIM4 (PDZ and LIM domain 4)
- STK38 (serine/threonine kinase 38)
- ULK2 (unc-51 like autophagy activating kinase 2)
- ADA (adenosine deaminase)
- COMMD8 (COMM domain containing 8)
- TBC1D1 (TBC1 domain family member 1)
- ZNF821 (zinc finger protein 821)
- ABCC5 (ATP binding cassette subfamily C member 5)
- ATN1 (atrophin 1)
- EXT1 (exostosin glycosyltransferase 1)
- ART3 (ADP-ribosyltransferase 3 (inactive))
- DYRK1B (dual specificity tyrosine phosphorylation regulated kinase 1B)
- AKAP13 (A-kinase anchoring protein 13)

Down-regulated or lower (15):
CD164, CEP85, DPY19L2P2, DPYD, EDA2R, EID1, IGFBP1, ITFG1, NFE2L2, PRB1, RAD9A, RGS5, RPL18, SOX11, ZNF586

Gene list: CPC004 MCF7 6H-nu7026-10.0
